# Sulforaphane

Organism: Homo sapiens
Source: Enrichr library LINCS L1000 Chem Pert Consensus Sigs
Set type: genes differentially expressed after treatment with a drug or compound
Resource: https://maayanlab.cloud/sigcom-lincs/#/Download

Up-regulated or higher (248):
ABCB6, ABCC1, ABCC2, ABCC3, ABCC4, ABCC5, ABHD4, ACAN, ADGRA3, ADM, ADORA2B, ADRM1, AKR1B10, AKR1C1, AKR1C2, AKR1C3, ALDH3A1, ANKMY2, ANKRD10, ANXA2, ARL4A, ARL6IP1, ASF1A, ASPM, ASXL2,
ATF5, ATP6V1D, ATP6V1G1, AURKA, BAG2, BAG3, BDNF, BID, C1S, CA12, CBR1, CBR3, CCNF, CD52, CD86, CDC25A, CDC42SE1, CENPF, CES1, CHI3L1, CHORDC1, CHST11, CIAO3, CKAP2, CLCA4,
CLEC11A, CLGN, CLTC, CNOT4, CPT1A, CSTF3, CTSL, CYP1A1, CYP1B1, CYP4F11, DAZAP2, DCP2, DCUN1D1, DENND1A, DENND1B, DERA, DKK1, DLGAP5, DNAJA1, DNAJB1, DNAJB4, DNAJB6, DNAJC2, DOCK10, DPYD,
DUSP1, DUSP2, E2F6, EIF5, EMC3, EMP3, EPHB2, EPHX1, EPS8, ERG, ERI2, FBXW2, FOSL1, FTH1, FZD2, G6PD, GABARAPL1, GABPB1, GABRE, GALNT14, GAPVD1, GBE1, GCLC, GCLM, GGH,
GHITM, GLIPR1, GLUL, GPNMB, GPX2, GSR, GTSE1, HHEX, HILPDA, HMMR, HMOX1, HP, HSP90AB1, HSPA1A, HSPA6, HSPA8, HSPB8, HSPD1, HSPH1, HTATIP2, IGLL1, IL7R, ITGB3, JMJD6, KEAP1,
KIAA0232, KIF14, KIF18A, KIF18B, KIF20A, KPNA3, KRT13, KYNU, LBH, LBR, LHFPL2, LRIF1, LRP8, LSG1, LYPD1, MALL, MAPKAPK5, MDFIC, MDK, ME1, METAP1, MICB, MMP3, MOSPD1, MRPL18,
NEK2, NELL2, NETO2, NGRN, NMT1, NPL, NPTX2, NQO1, NR0B1, NUP50, ODC1, OPN3, OSER1, P3H2, PDCD10, PFN2, PGD, PI3, PIR, PLIN2, PLK1, PLOD2, PLPPR1, POPDC3, PRDX1,
PRKCA, PRKCB, PSMA7, PSMB7, PSMC1, PSMD11, PSMD14, PSMD5, PSPC1, PTGES3, PTPN2, PTPRO, RAB5IF, RAB8A, RACGAP1, RAD23B, RANBP9, RAP2B, RHCG, RIT1, RNF114, RRM2, S100A8, S100A9, SATB2,
SERPINH1, SERTAD2, SET, SLC25A15, SLC2A1, SLC38A6, SLC48A1, SLC7A11, SLC7A7, SLCO1B3, SMAD1, SMAGP, SOD1, SPR, SPRR3, SQSTM1, STEAP3, STK24, STK38, TALDO1, TBK1, TBL1XR1, TDO2, TDP2, TFPI,
TGFBI, TGIF1, TGM2, TGOLN2, TKT, TLK1, TMEM158, TPK1, TRIB2, TRIM16, TSPAN7, TTK, TWF1, TXN, TXNRD1, UBB, UCHL1, UFD1, UGDH, UGP2, UNKL, WNT5A, WSB2

Down-regulated or lower (248):
SELENOP, LUM, CDH1, ANXA3, SFRP1, KLF13, DLK1, CTSV, RTN2, SFRP4, MX1, ARHGDIB, ARMCX3, HSD17B8, TRIM22, LRIG1, PLEKHB1, THBS2, MAP7, NUPR1, KRT14, MCAM, XAF1, PLPP1, OLFM4,
ID4, TACSTD2, RGS5, NFKBIA, KRT17, DHRS2, RELB, CX3CL1, AMDHD2, TJP2, IFIT2, CEACAM1, DSP, ISG15, SRPX, PDZRN3, BMP2, IRF7, FHL1, PLP1, BTBD3, IFITM1, TUBA1A, ASRGL1, IFIT1,
LYZ, ZDHHC11, TNFSF10, OSBPL1A, TFF1, CCN2, OPTN, PEBP1, CFB, DMD, USP18, PEG10, PRSS21, RARRES2, KCNN2, LGR5, SNX7, BHLHE41, MARCKS, LGR4, ARHGAP29, AZGP1, REC8, PSMB9, IFITM2,
RSAD2, ARMCX2, GATM, PSMB8, GAS1, MTUS1, SOX9, FDXR, MFAP5, CCN3, IFI44, BST2, PHYH, SERPINB5, ITGA6, LRRC17, TLR4, BEX1, ANOS1, CILP, ITGB4, TSPAN1, ZBED2, CLIC4, NEDD9,
GPC3, MGP, OXA1L, PLSCR4, MBP, CTSH, LIPG, C7, RABAC1, CAMK2N1, DDIT4, CD74, ARMCX1, APBB2, TOX3, LTF, NR2F1, AKR7A2, MSRB2, NAV2, WSB1, IFITM3, TFF2, PCP4, DDX60,
COL14A1, SPOCK2, FAM107A, IL33, KRT23, IL32, ABAT, CHGB, SULT1C2, JAG1, PEG3, SCGB2A1, ASS1, PAQR6, LAMP5, CCN1, IL1A, AGT, AREG, MXRA5, CLIC5, LAMA2, TGFBR3, RPL36, PRDX2,
DAPK1, BEX4, COBL, NEBL, TFF3, PRKCZ, SLC39A6, ADAMTS1, MATN2, NAP1L3, PNMA2, NFATC3, NEFH, ACADVL, LRRN3, ERBB2, SEMA3B, HOXB6, FBLN1, GRAMD2B, RASIP1, EHF, ASCL1, CALD1, AAMDC,
LGALS3BP, VTCN1, AP1G2, SCGB2A2, KLF6, IFIT3, CHRDL1, MEIS1, TSC22D3, C3, NPDC1, SOBP, IFIH1, TNNC1, TPD52, PODXL, FSTL1, HMGCS1, VAMP2, FILIP1L, EGR3, CLEC2B, ADGRG6, LIMA1, IFI44L,
IFI27, CCL20, MAGED1, IFI6, KLF9, OAS3, PER1, SPARC, CXCL10, SGCE, TSPAN8, GMDS, SPARCL1, HMG20B, LSM5, CDH3, PTGDS, ATF3, IRF9, NDN, GBP1, SOX4, SST, SCGB1D2, TIMP3,
RPS4Y1, RPS6KA1, FXYD3, CAPN3, RGS13, MX2, CXCL2, TMPRSS3, GALNT3, IFI35, APOD, KRT7, L1CAM, HERC6, RFTN1, OGN, PLN, CRYAB, EPS8L2, RET, TXNIP, HLA-B, ADGRL2
